Organism: Homo sapiens
Source: Enrichr library Sciplex Drug Perturbation Signatures 2025
Set type: genes differentially expressed after treatment with a drug or compound
Resource: https://jaspar.elixir.no/

Up-regulated or higher (500):
TNFAIP8, FKBP5, KEL, CDH12, RBBP6, GUF1, PLAGL1, USP37, PAPOLA, RUNX1, PPP1CA, THUMPD2, WDR59, CSNK2A2, TPR, NEB, RPL7L1, TP53BP1, UGCG, KIF15, ATP1A4, CSRNP1, CPSF6, FLOT1, RAP1GDS1,
PDCL2, NFAT5, RB1CC1, NECTIN2, GOLGB1, SQLE, RPL8, TTC28, WAC, VPS13B, RPL15, ZC3HAV1, CHML, RSU1, SMG5, CIZ1, TBL1XR1, CENPT, ZRANB2, CHD4, SFMBT2, DNM2, KMT2C, PLIN2, ANK1,
PRRC2C, NFE2L2, VIM, GTF2B, ANKIB1, ZNF280B, DIDO1, PLIN3, AGPAT3, PLEKHA4, FAM120A, TAC4, LAMP1, CDC27, BDP1, TCF7L2, PLD3, THOC2, UBE2J2, RPS16, METTL15, SUZ12, KIAA2013, TRAF3, ZNF143,
GNPDA1, GSE1, PHACTR2, EZH2, ADAMTS6, MYLIP, SNX8, PDE3B, SQSTM1, PTP4A2, CALR, STEAP1B, PHF3, RHOG, LIN28B, MTPN, PRKDC, ELOVL5, MTRFR, HBG2, WBP11, PWP1, TRIM11, CARM1, ASXL2,
ROCK1, RAB31, NCAPG, BPTF, ZSCAN12, BRD4, MZT2B, ASH1L, ATP2B1, EEF2, ANXA11, SAFB2, ABHD2, PTBP1, PABPC1, ITSN1, ANXA2, STON2, UBXN7, LOXL2, MYH10, DDX27, SFTPA2, NRF1, UBTF,
RHAG, CACUL1, USP54, RYBP, ESYT2, HNRNPH1, STT3B, TUBB, PPP1R12B, INTS6, HBG1, RPL37A, NUP133, DYRK3, STRBP, RPLP1, TRIM37, GRINA, LRP10, OSBP, RNF138, ADAMTS14, PDIA5, PITPNM2, HP1BP3,
REEP5, EIF3H, DOCK8, SLC16A1, HUWE1, MRTFB, MPHOSPH9, F8, ATP11B, FAM13A, BMPR2, PTK2, TXNDC12, IGF2BP1, FAM120B, SAMD8, ARID3A, HYOU1, MAP4K3, PITX1, RAPGEF2, SCN9A, CUX1, CFAP161, TTC17,
ACVR1, CDK6, TRAK1, AFG1L, TAX1BP1, SLC5A3, CLIC1, CENPF, RPL23A, EIF3B, HPCAL1, RHOA, PIBF1, CUL7, SRPK2, DENND4C, LDHB, CLCN3, EIF5B, SEPTIN6, PCSK6, HM13, THRAP3, MGAT5, UTP20,
RAB3GAP1, ALKBH5, ATP6V0B, AKIRIN1, NR3C1, MRTFA, TRUB2, CLTC, ZNF326, TGFB1, NDC1, PPFIA1, AHI1, GINS1, LMAN1, WBP1L, LSG1, KIF5B, RPS6, ADAM10, PHF19, AP1S2, TMBIM6, RPL23, PNO1,
FOXP1, RORA, UBE3A, TAOK1, EIF3E, NR6A1, AUP1, MCAM, WDR45, AK8, ITPR1, CAMKMT, ADAM17, PI4KA, DFFA, SF3B1, ZBTB20, NCOR2, RPL14, SSR1, ATP13A3, PRKACB, TNIK, BCOR, NAV1,
SNX5, RNF111, H4C3, PCM1, EZR, MYO18B, KCNQ5, HNRNPU, CBX5, AFF1, RPL27A, ZC3H7B, PA2G4, KDM4C, TUT4, GATA1, TAB2, RPL32, DNAH8, ZMYND8, CAMSAP2, XPO5, ABCF1, NOL10, LRRC59,
MTDH, GLUL, ENO1, TCF12, TOP1, STRN3, COX4I1, DDX10, BCL2L12, HOOK3, UBAP1, LAPTM4B, ATRX, RPL13A, PKN1, PKN2, OTUD7B, GPC5, TRIM27, PROC, GON4L, SMARCC2, QPRT, CLSTN1, SNAP23,
CTCFL, RAPGEF1, PFKFB4, USP12, ZMPSTE24, NKTR, STMN1, KRT8, PIP5K1B, YBX1, WNK1, ARHGAP24, FBXL17, HMBOX1, PSMD1, EI24, PPP1R9B, RERE, NCAPH2, SLC2A1, FGD6, TUSC3, TBC1D5, GSPT1, RAVER1,
SARS2, NF1, PSMA2, UBE2R2, SLC2A3, TMOD1, SLC4A2, AARS2, DYM, NRBP1, SET, KDM5B, AKAP9, CNST, CPPED1, GATA2, PGPEP1, PUM1, ARHGEF6, ZBTB35, TBCE, TMEM135, TRPS1, NAMPT, ARL8B,
HNRNPC, ACTR2, CA8, AP2A2, RPL18, SETD5, LRRC61, APOE, RPS23, ZNF638, SFPQ, MAP2K1, BTBD7, SNRPC, CDV3, PMM2, RPL5, AGAP3, COA7, IP6K1, SERTAD2, H1-2, NONO, ANO10, ZFP64,
PRKCA, ABHD5, XPR1, CCDC91, SLC38A2, MYCBP2, PTPRB, RALGAPB, MITF, ZC3H18, FBXO11, GTF2I, ST3GAL2, HDGF, SLC27A2, DDX6, RAB33B, SPIDR, TMED4, NBAS, MIER1, BHLHE40, EIF3A, KIF20B, RDH11,
UNC13D, LRCH3, TEX15, ARHGAP35, PDIA4, RPLP0, SELENOI, ASCC1, RO60, KPNB1, MOB3A, ITSN2, LAMP2, PIP4K2A, ATL2, FLNA, KMT2E, PPP1CB, DYRK1A, SAMD1, LYN, HELZ, SSBP2, DDX56, DSCAM,
KMT2B, CHD1, LIMD1, UQCRH, HIC2, MEGF8, ZNF100, COP1, GYS1, COX8A, LRBA, STAU1, MUSK, SCMH1, TBC1D22B, GARRE1, DTWD2, SMARCA5, SLC1A5, ANAPC16, MYO16, VAPA, MAPK6, IGF2BP3, RNF149,
LARP4B, AGAP1, TLE5, BUB3, FNIP2, SKA3, TAGLN2, BTN3A3, ILKAP, PPP1R12A, RPS6KC1, SEC63, CEP85L, TGFBR3, GOLGA4, CNTNAP2, LNPEP, SATB2, ZBTB38, ENSA, RPS6KA5, DSG2, STYXL1, SERBP1, UIMC1,
UBC, TOR1AIP2, ZER1, RLF, UBN2, STXBP5, MAML2, CMSS1, STX8, CD2AP, SLC38A1, PPP2R2A, CLIP2, TMBIM1, TTC3, ZNF367, CDC42, GAPDH, CDC14A, HIRA, PLEKHA2, TACC1, MRPL40, BID, SORT1

Down-regulated or lower (498):
AATF, ABCC4, ABHD18, ABHD3, ABL1, ACACA, ACBD6, ACSL3, ACSM3, ACSS2, ACTN4, ADGRV1, AFG3L2, AGO3, AHNAK, AIG1, ANK3, ANTXR2, AP2S1, AP3B1, AP3D1, APRT, ARHGAP11B, ARHGAP17, ARHGAP18,
ARHGAP6, ARID1A, ARID1B, ARIH1, ARL13B, ARL15, ARTN, ASF1B, ATAD5, ATF7IP2, ATG10, ATG7, ATL3, ATP5F1B, ATXN2, AVL9, BAZ1B, BAZ2A, BCL2L1, BCL2L13, BCL7C, BNIP2, BNIP3L, BRCA1, BRCA2,
BRWD1, BSG, BST2, BTRC, CAB39, CABIN1, CALN1, CAPN2, CBFA2T2, CC2D1A, CCDC14, CCT3, CDC25C, CDK5RAP1, CDK8, CENPC, CENPK, CENPP, CEP295, CEP350, CERS6, CFDP1, CFH, CHCHD3, CIAO2A,
CKAP5, CLASP1, CLASRP, CLINT1, CLIP1, CLOCK, CLYBL, CNOT4, COA1, COMMD10, COPA, CORO2A, CPSF1, CR1L, CREB5, CRKL, CRPPA, CTCF, CUL1, DBF4, DCAF10, DCBLD2, DCTN5, DCUN1D4, DDHD1,
DDX17, DDX46, DDX50, DENND1A, DENND1B, DENND5A, DEPDC1B, DHCR24, DHDDS, DHX15, DIAPH1, DLG1, DNAJC2, DNAJC3, DPP8, DPY19L3, DROSHA, ECE1, EIF1, EIF2AK1, EIF2B3, EIF4G3, ELK4, ELOVL6, ENOSF1,
ENPP3, EPB41, EPHB6, EPRS1, EPS15, ESCO1, ETFA, ETV6, EVL, EXOC4, EXT1, FAF1, FAM117A, FAM117B, FAM171A1, FAM178B, FAM222B, FASTKD1, FAU, FBXO17, FBXO28, FBXW7, FCHSD2, FDFT1, FDPS,
FHIT, FLT1, FMNL3, FNBP1, FNDC3B, FOXK2, FRRS1, FUBP1, FUBP3, GAB2, GALK2, GALNT2, GART, GATB, GCLM, GFOD1, GFPT1, GHITM, GLYR1, GMPR, GNB1, GOLT1A, GPBP1, GRAP2, GTF2H1,
GTF2IRD1, HADHA, HDAC2, HECTD4, HERC1, HIF1A, HLCS, HMGCS1, HSP90AA1, HSPA13, HSPA5, HSPA8, HYCC1, IBTK, IGF1R, IGF2BP2, IL23R, IMMP2L, INTS3, INTS7, INTS9, IQGAP1, IQGAP2, IRF3, ITCH,
KANSL1, KAT6A, KATNBL1, KCTD11, KDM5A, KIF24, KIF2C, KIF4A, KMT2A, KRIT1, KRT18, LCOR, LDLR, LMBR1, LRCH1, LRIF1, LRP12, LRP5, LRRC41, LRRC69, LRRC8B, LRRFIP1, LRSAM1, LUC7L, LYPLA1,
MAGT1, MAN1A2, MAP1B, MAP3K5, MAP4K4, MAPK1, MARCHF3, MARK4, MAU2, MBD5, MCU, MDM2, MECR, MED14, MED15, MEIS2, METTL8, MIB1, MICAL3, MICU1, MICU2, MLXIP, MRPS25, MRPS27, MSI2,
MSMO1, MTHFD1L, MTMR14, MTMR2, MVD, MYO9B, NAA25, NCAPG2, NCOA3, NEK1, NEMF, NIBAN1, NIN, NLRP1, NMNAT1, NMT1, NOP58, NRDC, NRIP1, NSD1, NSMCE2, NSRP1, NT5C3A, NUDC, NUDCD3,
NUMB, NUP160, NUP210, NUP214, NVL, ODF2, OSBPL6, PAN3, PANK3, PARD6B, PARN, PCGF3, PDXDC1, PELI1, PHACTR4, PHF20, PHKA2, PHKB, PHYKPL, PI4KB, PIF1, PIGU, PIK3CB, PISD, PITPNA,
PJA2, PKIB, PLCB1, PLCD1, PLCL1, PLEKHA8, POLH, POLK, POLR1A, PPIB, PPM1E, PPP2R5C, PPP3CB, PPP6R2, PPP6R3, PRELID2, PRIM2, PRKD2, PRR14L, PTEN, PTGES2, PTPN1, PTPN12, PTPRA, PTPRS,
QRICH1, QSER1, R3HDM1, R3HDM2, RAB11FIP1, RAB1A, RAB27A, RAB2A, RAB3GAP2, RAB5A, RAB7A, RABGAP1L, RAD9A, RANBP9, RASSF3, RBBP7, RBL1, RDX, REPS1, REST, RHEB, RNF157, RNF168, RNF216, RNGTT,
RPL12, RPL3, RPL34, RPLP2, RPS29, RRM2, RSRC1, RUFY1, SCARB1, SCFD1, SEC11A, SEL1L3, SENP5, SERGEF, SERINC3, SERPINB6, SESN2, SETDB1, SFI1, SFSWAP, SH3D19, SHLD1, SINHCAF, SLC10A7, SLC17A5,
SLC25A16, SLC25A21, SLC25A23, SLC30A6, SLC30A9, SLC33A1, SLC35E2B, SLC37A3, SLC6A6, SLC7A11, SLC9A8, SLMAP, SMARCA4, SMG6, SMYD2, SMYD3, SNU13, SNX14, SNX9, SOAT2, SOS1, SOS2, SPECC1, SPTLC2, SREBF1,
SRPK1, SRSF4, SS18, SSBP3, ST3GAL3, ST6GAL1, STAG2, STAMBP, STIL, STK24, STX2, SUMF1, SUPT6H, SYNJ2, TAF1, TAF12, TAF15, TAF2, TALDO1, TAOK3, TASOR2, TEC, TENM1, TET1, TEX10,
TFDP1, TFF1, TFPI, TFR2, THADA, THUMPD3, TIAM2, TMEM127, TMEM131L, TMEM230, TMEM245, TMEM41B, TMEM50B, TMEM63B, TMEM87A, TNPO1, TNPO3, TNRC18, TOX4, TRAP1, TRAPPC9, TRIM24, TRIM4, TRIT1, TRRAP,
TSC22D2, TSEN15, TSG101, TUBA1B, TXNL1, TYK2, UBA2, UBA6, UBE2D2, UBE2E3, UBE2K, UBL4A, UBR5, URB1, USP14, USP25, USP32, USP33, VCPIP1, VMP1, VTI1A, WARS1, WDR27, WDR44, WDR45B,
WDR70, WRN, WSB1, WWOX, WWP1, XPOT, XRCC2, XXYLT1, XYLB, YARS1, YEATS2, YES1, YIPF4, YLPM1, ZC3H13, ZCCHC7, ZEB2, ZFAND3, ZMYM4, ZNF318, ZNF407, ZNF609, ZNF789

Gene set: K562 FLUOROURACIL 10UM 24H
